# Verteporfin_NCI-H2347

Organism: Homo sapiens
Source: Harmonizome dataset Tahoe Therapeutics Tahoe 100M Perturbation Atlas
Set type: drug perturbation
Association: gene-drug perturbation associations by differential expression of gene following drug perturbation
Measurement: gene expression by RNA-seq

Verteporfin perturbation in NCI-H2347 cell line (Tahoe Therapeutics)

Increased expression (100):
HSP90B1, P4HB, HSP90AA1, HSP90AB1, FTL, HMGA1, PTMA, IGFBP3, HNRNPA1, TPM3, APLP2, RBM25, RPS6, PRRC2C, GOLGA4, RPS8, TMF1, CALR, MSN, HDGF, VEGFA, NUCKS1, VIM, POTEF, MT2A,
RPL17-C18orf32, PPP1R15A, DSTN, KTN1, RPLP1, TOP2A, SET, LDHA, HNRNPDL, PNN, RACK1, ANP32E, SREK1, ACBD3, YBX1, RPS12, HMGB2, PDIA3, EEF1G, RSRC2, CTSS, SDC4, LUC7L3, EEF2, TMBIM6,
RPL37A, EIF3A, RPL36, MYH9, CLDN4, PDIA6, CENPF, DNAJC2, NPM1, PCBP1, LMAN1, SRP54, TPM4, EIF1, BRD2, MKI67, RPS3, ANP32B, MUC1, LOC102724023, RPL26, SEC62, BNIP3, RPL18, ENO2,
ATF4, ANXA1, RPL21, PABPN1, ROCK1, RPS2, NFKBIA, NACA, PSMA7, BNIP3L, FYTTD1, EIF4G1, GGNBP2, OPTN, RPS19, TOMM20, HMGN2, AP2B1, RPS17, RNF145, SLC2A1, PFN1, ATP2A2, RAB7A, EEF1A1

Decreased expression (100):
- FN1 (fibronectin 1)
- GAPDH (glyceraldehyde-3-phosphate dehydrogenase)
- TRIO (trio Rho guanine nucleotide exchange factor)
- FNDC3B (fibronectin type III domain containing 3B)
- AHNAK (AHNAK nucleoprotein)
- TPT1 (tumor protein, translationally-controlled 1)
- SAMD4A (sterile alpha motif domain containing 4A)
- HSPA5 (heat shock protein family A (Hsp70) member 5)
- LMO7 (LIM domain 7)
- MARCHF6 (membrane associated ring-CH-type finger 6)
- PTK2 (protein tyrosine kinase 2)
- CD2AP (CD2 associated protein)
- EFNA5 (ephrin A5)
- NAMPT (nicotinamide phosphoribosyltransferase)
- GRB10 (growth factor receptor bound protein 10)
- NAV2 (neuron navigator 2)
- ANXA2 (annexin A2)
- EXT1 (exostosin glycosyltransferase 1)
- PGK1 (phosphoglycerate kinase 1)
- UBC (ubiquitin C)
- DCBLD2 (discoidin, CUB and LCCL domain containing 2)
- SQSTM1 (sequestosome 1)
- HNRNPH1 (heterogeneous nuclear ribonucleoprotein H1)
- HIF1A (hypoxia inducible factor 1 subunit alpha)
- WSB1 (WD repeat and SOCS box containing 1)
- YWHAZ (tyrosine 3-monooxygenase/tryptophan 5-monooxygenase activation protein zeta)
- ERBIN (erbb2 interacting protein)
- TBL1XR1 (TBL1X/Y related 1)
- ASPH (aspartate beta-hydroxylase)
- TMSB10 (thymosin beta 10)
- ITGA2 (integrin subunit alpha 2)
- LPP (LIM domain containing preferred translocation partner in lipoma)
- ZFAND3 (zinc finger AN1-type containing 3)
- SMAD3 (SMAD family member 3)
- DSCAM (DS cell adhesion molecule)
- S100A10 (S100 calcium binding protein A10)
- EPS8 (EGFR pathway substrate 8, signaling adaptor)
- UBE2E2 (ubiquitin conjugating enzyme E2 E2)
- TM4SF1 (transmembrane 4 L six family member 1)
- LIMCH1 (LIM and calponin homology domains 1)
- SLC38A1 (solute carrier family 38 member 1)
- TMEM263 (transmembrane protein 263)
- ZSWIM6 (zinc finger SWIM-type containing 6)
- RUNX1 (RUNX family transcription factor 1)
- FLNB (filamin B)
- PARP14 (poly(ADP-ribose) polymerase family member 14)
- NRIP1 (nuclear receptor interacting protein 1)
- LAMC2 (laminin subunit gamma 2)
- RPS24 (ribosomal protein S24)
- UBR5 (ubiquitin protein ligase E3 component n-recognin 5)
- TMSB4X (thymosin beta 4 X-linked)
- RAD21 (RAD21 cohesin complex component)
- CTNNB1 (catenin beta 1)
- DLG1 (discs large MAGUK scaffold protein 1)
- USP3 (ubiquitin specific peptidase 3)
- UGDH (UDP-glucose 6-dehydrogenase)
- SMURF2 (SMAD specific E3 ubiquitin protein ligase 2)
- AFF4 (ALF transcription elongation factor 4)
- KRT7 (keratin 7)
- BHLHE40 (basic helix-loop-helix family member e40)
- KRT8 (keratin 8)
- ENO1 (enolase 1)
- CDK17 (cyclin dependent kinase 17)
- CYRIB (CYFIP related Rac1 interactor B)
- RALGPS2 (Ral GEF with PH domain and SH3 binding motif 2)
- MEF2A (myocyte enhancer factor 2A)
- SMURF1 (SMAD specific E3 ubiquitin protein ligase 1)
- INPP4B (inositol polyphosphate-4-phosphatase type II B)
- NEDD4L (NEDD4 like E3 ubiquitin protein ligase)
- HNRNPA2B1 (heterogeneous nuclear ribonucleoprotein A2/B1)
- SSBP2 (single stranded DNA binding protein 2)
- FAM162A (family with sequence similarity 162 member A)
- CDCP1 (CUB domain containing protein 1)
- MBOAT2 (membrane bound glycerophospholipid O-acyltransferase 2)
- RAB1A (RAB1A, member RAS oncogene family)
- ASAP1 (ArfGAP with SH3 domain, ankyrin repeat and PH domain 1)
- UBE2H (ubiquitin conjugating enzyme E2 H)
- MAP4 (microtubule associated protein 4)
- ZBTB20 (zinc finger and BTB domain containing 20)
- CTNND1 (catenin delta 1)
- SYT1 (synaptotagmin 1)
- KDM3A (lysine demethylase 3A)
- CDC73 (cell division cycle 73)
- GNB1 (G protein subunit beta 1)
- PJA2 (praja ring finger ubiquitin ligase 2)
- USP9X (ubiquitin specific peptidase 9 X-linked)
- NEK7 (NIMA related kinase 7)
- DDX5 (DEAD-box helicase 5)
- PKM (pyruvate kinase M1/2)
- CASK (calcium/calmodulin dependent serine protein kinase)
- RPL32 (ribosomal protein L32)
- VCL (vinculin)
- NPEPPS (aminopeptidase puromycin sensitive)
- ARHGAP29 (Rho GTPase activating protein 29)
- NIPBL (NIPBL cohesin loading factor)
- ELF2 (E74 like ETS transcription factor 2)
- TANC2 (tetratricopeptide repeat, ankyrin repeat and coiled-coil containing 2)
- RPL8 (ribosomal protein L8)
- MYCBP2 (MYC binding protein 2)
- DDX3X (DEAD-box helicase 3 X-linked)
